# CPC006 NCIH596 6H-salermide-120.0

Organism: Homo sapiens
Source: Enrichr library LINCS L1000 Chem Pert
Set type: genes differentially expressed after treatment with a drug or compound
Resource: https://clue.io/

Up-regulated or higher (142):
CDC27, LAP3, INF2, CEP76, COPZ2, EPOR, DYNC1LI2, CARMIL1, BCLAF1, DTNA, KIF5C, HADH, CAPN10, ENPP1, PLXDC1, MYOZ2, NOS3, FBXL12, LST1, AKIRIN2-AS1, ATXN10, ADAM11, KCNMA1, ARL6IP1, AMDHD2,
TAF4, TBC1D1, UBE2C, PDE4DIP, CALHM2, HIC2, NEU2, KANSL2, BLTP1, H4C4, PHKB, SMNDC1, MNAT1, C5, EIF1AX, ATP2B3, UTP14A, CYP51A1, CACNG4, XK, FBXO9, ZNF821, IL17RC, LRRC14, NALF1,
CHML, AAGAB, PTPRJ, ATP6V0E1, DNAI2, NALF2, ATP1A1, EN1, LSM14A, ECEL1, HLTF, ZNF148, ADRA2B, TRPM3, ZKSCAN5, DR1, ATP11A, SH3BP5, PCMT1, ACTG1, ATP2B1, MARS1, GINS2, JPT2, CCR9,
ARHGAP35, UBQLN2, C1QB, APOOL, AKAP13, CCNC, HAVCR1, MTMR7, CLDN7, C1QA, PWP1, TG, IVNS1ABP, KDM4A, CCND2, CACNG5, MEIS3P1, KBTBD2, CDH3, GCLC, PLSCR2, NPC1, PHKA1, MT1G, IL27RA,
EMC7, USP15, TRAPPC3, MAP2K2, DKK3, CCHCR1, ATP6V0A1, FAM149B1, CCL25, CAV2, NCR3, HOMER2, GPR107, SLC29A1, DSG2, NABP1, CDK10, HEMK1, GPR22, PNMA2, HLF, HEBP1, HNF4G, ING1, NAXD,
DGCR11, ZNF83, HSPG2, NBR1, NOTCH1, WASHC3, AKR1A1, C2CD5, TCP10L3, AK2, ARHGAP33, DDX28, ADIPOR1, CMAS, TRIM13, ZWILCH, BTBD2

Down-regulated or lower (66):
- RETREG2 (reticulophagy regulator family member 2)
- RAB27A (RAB27A, member RAS oncogene family)
- SUGCT (succinyl-CoA:glutarate-CoA transferase)
- DCAF8 (DDB1 and CUL4 associated factor 8)
- CALM1 (calmodulin 1)
- PRPF18 (pre-mRNA processing factor 18)
- IGHM (immunoglobulin heavy constant mu)
- RECK (reversion inducing cysteine rich protein with kazal motifs)
- APOC4 (apolipoprotein C4)
- COL18A1 (collagen type XVIII alpha 1 chain)
- CXCL2 (C-X-C motif chemokine ligand 2)
- GFPT1 (glutamine--fructose-6-phosphate transaminase 1)
- AMN (amnion associated transmembrane protein)
- EGFR (epidermal growth factor receptor)
- ATXN7L1 (ataxin 7 like 1)
- ZNHIT2 (zinc finger HIT-type containing 2)
- ASGR2 (asialoglycoprotein receptor 2)
- ASB1 (ankyrin repeat and SOCS box containing 1)
- CCND3 (cyclin D3)
- WDTC1 (WD and tetratricopeptide repeats 1)
- GALE (UDP-galactose-4-epimerase)
- DAP (death associated protein)
- FBXL6 (F-box and leucine rich repeat protein 6)
- SKP1 (S-phase kinase associated protein 1)
- CASP3 (caspase 3)
- HLA-DRA (major histocompatibility complex, class II, DR alpha)
- IPO13 (importin 13)
- ZSCAN12 (zinc finger and SCAN domain containing 12)
- NUS1P3 (NUS1 pseudogene 3)
- EED (embryonic ectoderm development)
- HMG20B (high mobility group 20B)
- HRK (harakiri, BCL2 interacting protein)
- ZPBP (zona pellucida binding protein)
- GGA1 (golgi associated, gamma adaptin ear containing, ARF binding protein 1)
- MSH6 (mutS homolog 6)
- MELK (maternal embryonic leucine zipper kinase)
- MAPKAPK2 (MAPK activated protein kinase 2)
- STAT5B (signal transducer and activator of transcription 5B)
- ZZEF1 (zinc finger ZZ-type and EF-hand domain containing 1)
- AHCYL2 (adenosylhomocysteinase like 2)
- BICC1 (BicC family RNA binding protein 1)
- BRCA2 (BRCA2 DNA repair associated)
- IGFBP1 (insulin like growth factor binding protein 1)
- AP3S2 (adaptor related protein complex 3 subunit sigma 2)
- CDK16 (cyclin dependent kinase 16)
- ZYX (zyxin)
- HSPH1 (heat shock protein family H (Hsp110) member 1)
- MBNL1 (muscleblind like splicing regulator 1)
- C2 (complement C2)
- ZNF93 (zinc finger protein 93)
- DDX19A (DEAD-box helicase 19A)
- AMBN (ameloblastin)
- FGA (fibrinogen alpha chain)
- DDX3X (DEAD-box helicase 3 X-linked)
- PAFAH1B3 (platelet activating factor acetylhydrolase 1b catalytic subunit 3)
- TASOR2 (transcription activation suppressor family member 2)
- KRT8P12 (keratin 8 pseudogene 12)
- ARID5B (AT-rich interaction domain 5B)
- ZSCAN16 (zinc finger and SCAN domain containing 16)
- ASH1L (ASH1 like histone lysine methyltransferase)
- BCAT1 (branched chain amino acid transaminase 1)
- CCL5 (C-C motif chemokine ligand 5)
- DLK2 (delta like non-canonical Notch ligand 2)
- SINHCAF (SIN3-HDAC complex associated factor)
- CACNA1I (calcium voltage-gated channel subunit alpha1 I)
- GATA3 (GATA binding protein 3)
